BTN1A1
Homo sapiens, Harmonizome dataset LINCS L1000 CMAP CRISPR Knockout Consensus Signatures

butyrophilin, subfamily 1, member A1. Butyrophilin is the major protein associated with fat droplets in the milk. It is a member of the immunoglobulin superfamily. It may have a cell surface receptor function. The human butyrophilin gene is localized in the major histocompatibility complex (MHC) class I region of 6p and may have arisen relatively recently in evolution by the shuffling of exons between 2 ancestral gene families [provided by RefSeq, Jul 2008] (NCBI Entrez Gene Database, 696)

Link: https://ncbi.nlm.nih.gov/gene/696
Set type: gene perturbation
Association: gene-gene associations by differential expression of gene A following perturbation of gene B
Measurement: gene expression by L1000 assay

Increased expression (250):
SPRED2, XIC, HSPB1, THBS4, RRS1, BEX1, TSPAN13, HOXC6, POLR2D, FGFR3, AQP3, SYNGR3, MAP7, FKBP5, RET, SLC39A6, GLUL, ZDHHC11, IRX5, GAS1, TFF1, MEIS1, SPRY4, CRIP2, PSCA,
SYBU, COPS7A, NCALD, ELOVL2, ID1, ADH1B, PDGFRL, FHL1, EMP2, PKD1P1, PDZD2, LOXL1, FOXD1, ANXA5, AGTR1, MEOX2, CDH2, NNMT, TWIST1, TIMM22, NRN1, NPIPA1, TCIM, GPNMB, NUCLEOLIN,
APOA2, MYO1B, PON2, TUBB2A, ABCA3, AHNAK, CP, CDC25B, GALNT14, COL9A3, ADIPOQ, FIS1, HNRNPAB, NUDT9, SFRP1, SCGB2A2, MFAP5, BUD23, PRDX1, RNPS1, TCF4, TIMP1, SRSF1, TENT5A, CST3,
MGLL, C1QTNF3, CD36, HSP90AA1, APLP2, ETV5, GNAS, FASN, BAALC, AKR1C2, CYB5A, ANGPT2, BCAP31, GPX4, SDC2, DPT, MTHFD1, CRIP1, GRHPR, BCAT1, C1R, PDK4, SLC20A1, OXA1L, ASAP2,
DLX2, UGT2B28, EHD3, GNL3, ETFB, SRSF5, CD320, CPNE1, FABP4, QPRT, LYZ, SGCG, BMP2, NFATC3, PER1, IRAK1, NUDC, RBMS1, UBA1, TXNL4A, LUC7L, PRR4, EEF1A2, PPL, GPX3,
RDX, LY6E, GPD1L, SPPL2B, UBE2G2, LRRFIP1, SEMA6A, PSMC3IP, FBLN2, MYH10, ACVR1B, FASTKD5, SPARCL1, TPM2, H1-10, PIP, NOP56, KRT7, ASPH, SHMT1, CYB561, ARHGEF10, DCLK1, MEOX1, EIF4H,
BAG1, FABP5, MT1E, RBM25, SPTBN1, EIF3G, POR, TRIM9, UGT2B4, PDZK1, SMC1A, VTN, ZNF207, ACYP1, RAB11FIP1, AKR1C1, SLC39A14, PNN, AZGP1, SLC9D1, MT1X, SRRT, SIX1, MMP1, CALD1,
MACO1, AFF1, DCUN1D2, PDLIM2, MSLN, PCSK1, APOD, PHLPP1, TMEM230, ADAMTS3, ABCA7, CARMIL1, OGDHL, CDCA4, LRBA, AEBP1, LRIG1, IFRD2, RAB17, PON1, CDR1, EIF4A1, C1RL, CRH, SCD,
PTPN13, CYP26B1, S100A8, HMGB1, UPF3A, NASP, MTA1, CD99, STATH, CYP2E1, OLFM1, TAGLN2, HNRNPA1, NPTX2, PCOLCE2, DYNC2H1, NTHL1, CACNA2D2, TFPI2, DHX30, ODF1, NEAT1, MSX1, APOA1, ORC6,
KANK2, MYBL2, SLC19A1, CEBPA, CROCCP2, PCMTD2, KMT2A, PRKAR2B, SYCP2, SSB, GPC1, AKAP12, GRIA2, U2AF1, SERPING1, ACAT1, CTBP1, TUBB6, HEATR1, OLFML2B, ACADVL, ANKS1A, PKD2, SRSF7, NKX2-2

Decreased expression (250):
HERPUD1, OLFM4, JCHAIN, TMEM158, LCN2, LSM5, HBD, RPS4Y1, EIF1AY, WFDC1, RNASE6, ADO, PCP4, CHAC1, HNMT, LTF, MAF, ALAS2, IKBKE, TGM2, NIBAN1, AHSP, SAMSN1, CD48, ZDHHC6,
DNAJB9, ENTPD1, MMP12, SOX9, SLC4A1, CYTIP, SRGN, KDM5D, GALC, XCL1, VEGFA, LY96, CA12, ZBTB18, MICAL2, CTSH, KCNJ2, SLAMF7, LGALS13, ZNF395, POU2AF1, ACSL5, SELENBP1, EGR2, HEPH,
APOBEC3G, EVI2A, RGCC, CHST15, CD52, CHST2, NELL2, GALNT3, CD69, IL2RB, PTPN22, TPD52L1, CAVIN3, CLCA1, CEACAM1, BTG2, ARMCX3, NT5E, MAP2K6, CCL4, TNFRSF17, BMP4, FRZB, GPR65, GIMAP6,
TACSTD2, DEFA6, GABRP, LXN, COMMD8, LIF, AMIGO2, SLN, TNFSF10, RGS10, CDC42EP3, PFDN4, PTPRO, CEMIP, MARCHF1, PTGDS, AOC1, RTP4, CPA3, TPST2, GZMA, WASHC4, PLBD1, CCRL2, CPOX,
LY86, LEF1, TM6SF1, NDUFB5, IFI6, TIMM9, DUOX2, HPGDS, UXT, RGS1, STK38L, GCA, BCL10, HDAC9, LPAR1, S100A12, PLN, LCK, IPO13, CKAP4, DLK1, ITGA8, ACTC1, DEFA5, SLC26A3,
COCH, TNFAIP8, GIMAP4, KLRB1, KRT19, IGSF6, CD38, HMGN4, SOS2, PLA2G4A, SOCS1, DDX60, GSTT1, ADORA2B, SPINK4, ARMCX6, ENC1, HSPB7, C1orf54, GMPR, GREM1, GALNT1, NMU, HLA-DQA1, ACP3,
FERMT1, ALOX5, PDZK1IP1, LPAR6, ALOX5AP, DDIT3, LGALS2, SEL1L, HS2ST1, NKX3-1, MOSPD1, CD3E, CCL20, MB, CDH17, MAGEH1, STAB1, SEC23A, SPINK1, CHFR, CRABP1, CLEC2B, GBP1, HCP5, UBE2D1,
IL7R, BPI, NUDT4, PDCD10, PPP1R14D, HSD11B2, PPP2R3C, SLC2A1, SLC7A11, COX7A1, PKIG, PTPN7, SPON2, EPB42, AIM2, TBL1X, IFIT3, MZB1, ARFGAP3, RPS17, SGMS1, P3H2, APOL6, PAGE4, ATP5MJ,
RUBCNL, TMEM35A, CAPZA2, SLC25A24, SNX6, CD84, CXCL8, CD2, RAB33A, PLGRKT, DDX3Y, DKK1, ADAM9, NES, TGFA, SELENOF, IL7, CD3D, TMEM39A, VSNL1, LAIR2, CD200, LMOD1, JARID2, KCTD12,
ENPP4, CD86, ATP8A1, MCTP1, ADAMDEC1, FASTKD3, CKM, CORO1A, PIK3CA, ATP2C1, COXFA4, DNASE1L3, TLK2, CXCL13, GPA33, MGAT2, IFRD1, PPP2R3A, PRPS2, GNG4, MYL1, LUM, GPR183, BACH1, PLAAT4
